Gene list: LJP005 MCF10A 24H-LDN-193189-3.33
Species: Homo sapiens
Database: Enrichr library LINCS L1000 Chem Pert
Set type: genes differentially expressed after treatment with a drug or compound
Resource: https://clue.io/

Up-regulated or higher (171):
FABP4, SOD2, TNFAIP2, CXCL2, NIBAN1, BNIP3L, CYP4B1, NAMPT, PDGFC, CD55, JUN, SCD, HMGCS1, CLU, GEM, NUPR1, ICAM1, HSPB8, PPARG, GPR137B, SIK1, CCL20, BAG3, PSAP, HLA-DQA1,
SEC22B, HSPB1, HBEGF, LDLR, CXCL8, WIPI1, CFB, CRYZ, QPCT, MME, ISG20, SLC7A11, YPEL5, RRAGC, FOSB, CFLAR, BASP1, IFI44L, RBKS, QPRT, PRRC2C, TFPI2, TENT5A, SFN, SLC2A3,
GATA3, MT1M, TCIM, WBP2, ZC3H12A, HTATIP2, SULT1A1, CYB5R1, PPP1R15A, PMAIP1, TSC22D3, NEAT1, SH3BGR, DNAJB1, SLPI, CXCL3, TUBA1A, CTH, P4HA2, SCYL3, ASNS, NEDD4L, KLF4, FN1, IL6,
C3, IFI6, MLPH, BIRC3, MAP1LC3B, GLRX, UCHL1, LIPG, CELF2, RIPK2, NR4A2, MAFF, LTF, GDF15, LAMP2, BEX4, SQSTM1, FTH1, RIOK3, MMP7, RND3, MAP1B, CXCL5, IKBKE, SDCBP,
SERPINA3, CDKN1A, JCHAIN, ME1, DNAJB2, GATAD1, DNAJB9, MIR22HG, PAX8, MLLT11, SGK1, TUBB2A, IFI27, NPC1, LXN, GABARAPL1, NOTCH2NLA, HMOX1, VWA5A, HSPA1A, PROM1, ARMCX3, DHCR24, TNFAIP3, PIR,
GPRC5A, SEMA3C, BTG2, WFDC2, AVPI1, TNIP1, XIST, MBOAT7, ATF3, TBX3, ISG15, SAT1, SDC4, LHFPL2, SLC16A7, BAMBI, ATP1B1, SCGB1A1, MSMO1, HSPA6, NEFH, SOX9, NR4A1, TFPI, MAP3K8,
KRT19, RGCC, HSPH1, WARS1, CFD, EGFR, ABHD4, CXCL1, CRYAB, GADD45A, PLPP3, IDS, IFRD1, FOS, PI3, STAT1, RRAD, LCN2, DUSP1, EZR, DUSP5

Down-regulated or lower (116):
AKAP12 ALDH1A3 ALDH7A1 ASF1B ASRGL1 ATAD2 BIRC5 CALD1 CARD10 CARHSP1 CCNA2 CCNF CDC20 CDC25A CDC45 CDC6 CDK2 CENPU CFI COQ2 CXCL12 CYCS DDB2 DHFR DHRS11
DLGAP5 DNAJC9 DONSON DSCC1 DTL DUT ELOVL2 EREG EXOSC9 EZH2 FAM3C FANCG FEN1 FOXM1 GAS1 GINS1 GINS2 GTSE1 HAUS7 HMGB1 HMGB2 HOXC6 ICMT IFRD2 ILF3
KIF18B KIF20A KLHDC3 LIG1 LMNB1 LMNB2 MAD2L1 MCM10 MCM2 MCM3 MCM4 MCM5 MCM6 MCM7 MEIS1 MTHFD1 MYBL2 MYCBP NASP NET1 NFIB NREP NUSAP1 OIP5 PARP2
PCLAF PCNA POLD1 POLE2 PRC1 PRIM1 PSPH RAD51 RAD51AP1 RANBP1 RBP1 RFC2 RFC3 RFC4 RFC5 RRM1 RRM2 SCGB1D2 SDHAF3 SERPINE2 SKP2 SNRNP25 SRSF1 SRSF3 STMN1
TARP TCAF1 TFDP1 TIMELESS TK1 TMEM109 TMPO TMX1 TOP2A TRIP13 TUBB TWIST1 TYMS UBR7 UNG ZWINT
